Organism: Mus musculus
Source: Enrichr library RNAseq Automatic GEO Signatures Mouse
Set type: genes differentially expressed between conditions of a GEO RNA-seq study

Up-regulated or higher (250):
Gm21769, Atrip, Phlda1, Hic1, Tapbpl, Rpl32, Ndufa2, Lpar6, Lrp1, Marcksl1, Rps2-ps13, Cdc50c, Fau, Zan, Gm13370, H2-T24, Serf2, Gm8210, Tpt1-ps3, Rpsa, Ppp1r16b, Map1lc3a, Selenow, Atp5me, Ier3,
Rpl18a, Uso1, Rpl19-ps12, Hexim1, Pbld2, mt-Nd6, Pole4, Gnat1, Rmi2, Gadd45a, Dnajb9, Elob, Tyr, Rps16-ps2, Ccno, Fat4, Tmem243, Gpx1, Ndufa1, Atp5if1, Pold4, Rpl34-ps1, H2aj, Samd15, Rnd1,
Rpl36a-ps2, Atosb, Rpl31, Gadd45b, Synb, 2310022A10Rik, Pecam1, Ylpm1, 1700056E22Rik, Ost4, Gm10762, Tax1bp3, Rps17, Alpk2, Gm8818, Jun, Nr4a1, Rps6ka3, Eif1, Tmem256, Prodh2, Sod1, Fosb, Gria3, Arid5a,
Gpx4, Junb, Rpl23a, Rnf225, H2-D1, Pcdhga8, Rpl9-ps7, Chmp2a, Nphs1, Hdac1, Bloc1s1, Snf8, Rpl28, Rps29, Tpt1, Egr2, Gabbr1, Fos, Trim6, Zfp36, Dusp8, Higd2a, Chchd7, Cd68, Hsd17b8,
Dcxr, Rps23-ps1, Rplp2, Ier2, Rhob, Slc25a25, Hspg2, Armcx5, Lif, A930002H24Rik, Churc1, Gm7008, H2-T13, Atf3, Lhfpl4, Atp6v0e2, Gm4332, Drap1, Gm10263, Gm8355, Rpl39-ps1, Hax1, Dusp23, Rpsa-ps10, Uqcr10,
Helz2, Smdt1, Rpl37rt, Pcbp2, Ctcfl, AK010878, Rpl35a-ps4, Btg2, Map4, Unc13d, Arl4d, Ubb-ps, Dusp1, Plk3, Egr3, Mettl3, Atp5mj, Prkdc, Arl5c, Lyst, Nabp1, Prkn, Rpl28-ps1, Sdhaf1, Rpl15-ps3,
Palld, Ftl1, Ermard, Taf10, Rps15, Mtrnr2l7, Il11, Jund, Rpl35a-ps6, Tmem160, Mrpl23-ps1, Rep15, Atp5mf, Ndufa13, Pex39, Sap18, Uba52, Ddit4, Rps27rt, H2-T7, Uba52rt, Ndufab1, Lamc2, Ppp1r15a, Rpl37,
Rpl10a-ps1, Cirbp, Dnajc9, St7l, Rpl38, Rps21, Maff, Ubr4, Lyset, Nppb, Rps23, Eef1akmt2, Cox4i1, Gm15950, Dock6, BC049715, AI837181, Arc, Rcan1, RP23-179K7.3, Tmt1a3, Rps19, Pmaip1, Gm9843, Tspyl1,
Igfbp4, Gm10709, Hbegf, Cox6a1, Ndufc1, Gm10243, GM20678, Tnfrsf12a, Hcfc1r1, Tomm6, Ccz1, Gm10053, Cycs, Tob1, Srrm4, Arln, D7Ertd443e, Tap1, Gm29216, Trim12a, Rps27, Rps2-ps10, Rbm4, Gm10240, Rpl19, Gm20768,
Ccdc62, Gm10275, Rpl36, Gm8730, Gm13841, Gm9625, Egr1, Rps28, Loxl2, Mrps26, Cxcr2, Tlcd2, Tcim, Gm4149, Cox8a, Elp6, Svep1, Rpl35a-ps3, Gm15427, Rpl18, Rraga, Cep44, Rpl35a-ps2, BC031181

Down-regulated or lower (250):
Ska2, Cemip2, Akap8, Rit1, H2bc8, Cxxc5, Zc3hav1l, Pxdc1, H2bc6, H2bc13, Cdc42se2, Eva1b, Iffo2, Snn, Zdhhc7, Trib2, Ephb3, Tmem165, Usp21, H1f3, Tab1, Mn1, Zbed4, Apln, H2ac19,
Rgs4, Ubtd1, Efna4, B4galt5, Sqle, Cbx2, Pdik1l, Arrdc3, Ttc4, H2bc7, H3c11, Ralgds, Gm14292, S1pr2, Ccnq, Zfp763, H4c11, Klhl25, Rara, H2ac13, Bach1, Adnp2, Erdr1x, Rtl1, H2bc14,
Ccnf, Id3, Abhd17c, H3c7, Axin1, H3c8, GM9747, Tm2d3, Ppp1r8, Nrde2, Ajuba, Zfp386, Fbxo31, Zfp553, H2ac11, Adamts1, Ccdc102a, Rbm5, H3c6, Mat2b, Stk40, Foxj3, Taf5l, H4c2, Thap11,
H2bc3, Xtbd1, Depdc1b, Yeats4, Zfp574, H3c2, Ccdc32, H3c15, Fbxo21, Slx9, Fbxo5, Bid, Atoh8, H2ac15, Arrdc4, Abhd17b, Pskh1, Vps26c, H3c3, H4c9, Gskip, H2ac4, Mcat, H2ac6, Rnf19a,
Rxra, Exosc7, Nrn1, Rlf, H2ac10, Pik3c3, H1f5, Rpa2, Samtor, H3c10, Dcun1d4, Fbxo33, Zscan12, Wbp1l, H2bc4, Nck1, Gas1, Prkcd, Actr8, Jdp2, Lbh, Gtpbp2, Vipas39, Rnf185, H3c4,
Ccm2, Pars2, Sema4c, Cdc42ep3, Zfp637, H2ac18, Slc7a6, Etaa1, Pagr1a, H2bc12, Golph3l, Tbpl1, Phax, Ifngr1, Obi1, H2ac25, Tnfrsf1b, Uspl1, Nde1, Zbtb43, Pde4b, Cdkn1b, Fbxo34, Exosc4, Rnf220,
Rgs2, Med17, Zfp606, Nedd9, Zfp282, Elf2, Gmeb2, Eml4, Dmap1, Sesn1, H1f1, Usp12, Irx1, Epc2, Lpin2, H3c13, Slc2a1, E2f3, Pym1, Cdca7, Slc38a2, Ipmk, Tada1, Zfp27, Osr1,
Rnf145, Clec2d, Ccng2, Cdc7, 9930012K11Rik, Ubox5, Wee1, Dab2ip, Ak4, H2bc9, Sh3bp5l, Nsmce4a, Zfp87, Klf3, Rabgef1, Ints14, Rtf1, Zfp90, H2af-ps2, H2bc15, Npat, Cyth1, Ift70a1, Pbx2, Zfp322a,
Smad6, Slc72a1, Zbtb14, Gm10259, Atmin, H2ac7, Clk2, Cdc42ep2, Irf2bp1, Stxbp3, Rnf8, Hmgcs1, Kdm2b, H4c6, Zfp472, H2ac8, H2bc22, Cpt2, Rab7b, Pkdcc, Gjc1, H1f2, H4c18, H2bc24, Zfp41,
Zfp217, Snx8, Fbxl19, Eif2ak3, H3c1, Wac, H2ac12, H2ac20, Mtmr14, Tbc1d22b, Bcor, H1f4, Mrpl44, Mgat1, Vangl1, Lzts2, Filip1l, H2ac23, Spry1, Phaf1, H2bc11, Fbxw11, Srfbp1, Fzd2, Taf5

Set: Chromatin Response Uv Damage GSE66286 1
Study: GSE66286
